Silenced gene: KLK1
Species: Homo sapiens
Database: CM4AI KOLF21J CRISPRi Gene Perturbation Atlas, Harmonizome

Up-regulated genes (214):
ABCC3, ACER1, ACSS2, AGBL4, AKAP17A, ARHGEF35, ASCL2, AXDND1, BCDIN3D, BDKRB2, BIN3, BLOC1S5, BNC1, BRINP3, BRSK2, BRWD3, BTG4, C11orf16, C11orf24, C16orf78, C2CD4D, C2orf66, C8orf89, CARNS1, CD300A,
CD52, CDCP2, CEMIP2, CHCHD5, CIB3, CIMIP3, CLDN14, CLXN, CPEB4, CRIP1, CSAG3, CSF3R, CSN1S1, CSNK1E, CSTL1, DAW1, DBX2, DDHD2, DDX47, DENND6B, DERL1, DHH, DHRS2, DHX58, DISC1,
DOK7, EEIG2, EIF4G3, ELAVL4, ELL, EMCN, EMILIN1, EPCIP, ERLN, EXT1, FAM161B, FAM177B, FAM3B, FBXO39, FBXO47, FOXA2, FPR1, GABRB1, GABRB3, GADL1, GCOM1, GDF7, GIPC1, GNPAT, GOLGA6C,
GOLT1B, GP1BA, GPR12, GPR176, GPR26, GRIN1, GYPB, GYPE, H4C12, HBZ, HHATL, HHEX, HMGN4, HNF4A, IGF1, IKZF3, KCNA5, KCNIP3, KCNK9, KCNV1, KLHL41, KLHL6, KPNA7, LDHAL6B, LEP,
LGALS14, LHX2, LMOD3, LOC112694756, LOC124903233, LPAR5, LPGAT1, LRIT3, LRRC32, LSM10, LYSMD1, MAP1LC3C, MEOX2, MINK1, MRM1, MS4A12, NANOS3, NIN, NIPAL4, NKIRAS1, OAS3, OPRL1, OSR2, OTOP3, PADI3,
PARM1, PCDH20, PCDH8, PCDHAC1, PCDHB4, PDIA2, PF4V1, PGAM4, PGC, PIH1D1, PKD2L1, PKDREJ, PLEKHS1, PLGLB1, POLK, POMC, POTEJ, POU3F2, PRDM6, PRND, PROX2, PRR35, PSD3, PSMA8, PTPRB,
RAD51AP2, RANBP3L, RASSF5, RBM44, RFPL1, RHCE, RIBC1, RIOX2, RIPPLY2, RNF168, RNF183, RPL4, RPS6KA5, RSPH10B, RTN4RL1, S1PR1, SCIMP, SCN1B, SFTA2, SIGLEC5, SLAIN2, SLC30A10, SLC35G6, SLC6A3, SMIM35,
SMPD2, SPATS1, SPMAP1, SPTSSB, SSPN, TADA2B, TBC1D28, TBX22, TCEANC, TECTA, TEX13C, TEX13D, TEX26, THBD, TM9SF4, TNFRSF19, TRAPPC11, TRIM58, TRMT61A, TRMU, TTLL8, TTR, UBE2B, UBE2U, UBQLNL,
UGT1A9, USH1C, USH1G, USP31, UTS2R, VAX2, WDR64, WFDC10A, WNT11, ZAP70, ZGLP1, ZIC4, ZNF382, ZNF395
